CPC016 NPC 24H-clofarabine-10.0
Homo sapiens, Enrichr library LINCS L1000 Chem Pert

Set type: genes differentially expressed after treatment with a drug or compound
Resource: https://clue.io/

Up-regulated or higher (54):
- ADAM17 (ADAM metallopeptidase domain 17)
- ADRA2A (adrenoceptor alpha 2A)
- ADRA2B (adrenoceptor alpha 2B)
- AKAP13 (A-kinase anchoring protein 13)
- ALDH3A1 (aldehyde dehydrogenase 3 family member A1)
- ALOX5AP (arachidonate 5-lipoxygenase activating protein)
- APOE (apolipoprotein E)
- ATG9A (autophagy related 9A)
- ATP5F1D (ATP synthase F1 subunit delta)
- BZW1 (basic leucine zipper and W2 domains 1)
- CCHCR1 (coiled-coil alpha-helical rod protein 1)
- CD163 (CD163 molecule)
- CLEC16A (C-type lectin domain containing 16A)
- CORO1A (coronin 1A)
- CREB3L1 (cAMP responsive element binding protein 3 like 1)
- CREBL2 (cAMP responsive element binding protein like 2)
- CROCC (ciliary rootlet coiled-coil, rootletin)
- CST6 (cystatin E/M)
- CTNNAL1 (catenin alpha like 1)
- CYP1A2 (cytochrome P450 family 1 subfamily A member 2)
- DTL (denticleless E3 ubiquitin protein ligase adapter)
- DTNA (dystrobrevin alpha)
- EDA2R (ectodysplasin A2 receptor)
- EDEM3 (ER degradation enhancing alpha-mannosidase like protein 3)
- EGR1 (early growth response 1)
- ERG (ETS transcription factor ERG)
- FAM174B (family with sequence similarity 174 member B)
- FRZB (frizzled related protein)
- GYS1 (glycogen synthase 1)
- HAVCR1 (hepatitis A virus cellular receptor 1)
- HUS1 (HUS1 checkpoint clamp component)
- IFNW1 (interferon omega 1)
- ITCH (itchy E3 ubiquitin protein ligase)
- JPT2 (Jupiter microtubule associated homolog 2)
- KBTBD2 (kelch repeat and BTB domain containing 2)
- LAMA3 (laminin subunit alpha 3)
- LAMB4 (laminin subunit beta 4)
- LOC220594
- MAGI2 (membrane associated guanylate kinase, WW and PDZ domain containing 2)
- MLEC (malectin)
- NALF2 (NALCN channel auxiliary factor 2)
- NR0B1 (nuclear receptor subfamily 0 group B member 1)
- NR0B2 (nuclear receptor subfamily 0 group B member 2)
- NREP (neuronal regeneration related protein)
- NSUN6 (NOP2/Sun RNA methyltransferase 6)
- PKLR (pyruvate kinase L/R)
- SNX7 (sorting nexin 7)
- TACC2 (transforming acidic coiled-coil containing protein 2)
- TBC1D1 (TBC1 domain family member 1)
- TM4SF1 (transmembrane 4 L six family member 1)
- WNT7A (Wnt family member 7A)
- WSB2 (WD repeat and SOCS box containing 2)
- XK (X-linked Kx blood group antigen, Kell and VPS13A binding protein)
- ZNF451 (zinc finger protein 451)

Down-regulated or lower (56):
ACVRL1 DAXX BEND5 ATG12 ELAVL1 ZZEF1 CD7 ZSCAN2 ZNF783 GPR135 ARHGDIB ZSCAN12 H1-1 BCAR3 KIFBP ANKRD36BP2 BAD TBC1D31 ODAD2 ASGR2 ZNF862 TJP1 LSR GGA2 ZNHIT6
ZNF395 CEBPB APOC4 PRUNE1 GOLGB1 ZNHIT2 DHRS2 BLCAP DOCK9 ATP5MJ AICDA AJAP1 OXCT1 ATP6V0C ZYX BTN3A1 C2CD2 ZSCAN16 GRK3 FAS ZNHIT3 ZNF787 HFE AKR1C1 FAM149B1
ZNF79 TWF2 ZPBP MYL9 NUCB1 AKIRIN2-AS1
